# Genes Changed In OPCs Of HD Patients Vs Control PMID32681824

Organism: Homo sapiens
Source: Enrichr library HDSigDB Human 2021
Set type: gene signatures collected for Huntington's disease research
Resource: https://www.hdinhd.org/

Genes (776):
APBB2, KAT2B, EEF1A1, EML2, STRBP, ABHD2, ZNF708, TOX, TTC6, PTPRJ, ANKS1B, MRPS5, RFX3, FMN2, LRRFIP1, WWP2, CCDC66, CMC2, MIB1, TSPAN5, HIP1, MBNL2, L3MBTL4, C8orf44-SGK3, HNRNPA2B1,
TRHDE, PTPN13, PRKCE, ENAH, AGO2, LENG8, CXADR, CSMD3, SYNE2, ROBO2, CADM1, PTPRE, PLPP4, PKP4, TRIM2, HIF3A, SLC22A17, RPL11, ANKRD55, IRS2, PHACTR1, PDS5A, ENSA, MYT1L, RFX4,
SPATA6, GALNT1, CERS6, LRRC4C, NAPEPLD, HIBCH, MARCKSL1, PDZD2, PIK3CA, PXK, SOS1, ARMCX4, ADGRB3, AGBL4, CAPN2, EID1, DOCK9, KIAA0319L, RNF220, LAMA4, RAPGEF5, GPCPD1, LSAMP, GPC5, UPF3A,
MEIS2, MYO16, STK32A, FAM222A, DNAH11, RAPGEF4, PHACTR3, TSPAN7, RFTN2, GPM6A, FOXP1, LRMDA, SHISA9, BIRC6, PHF21A, URI1, DBI, RORA, ZNF732, RYR2, SECISBP2, CACNB2, CADPS, DNM3, RAB31,
NFIX, TFDP2, KCNQ2, WDPCP, HNRNPCL1, P2RY14, ST8SIA5, CELF2, CPE, OSBPL8, UGGT2, VEGFA, PLLP, CNTN5, EGFR, SLC1A3, TRPC1, RNF111, ORMDL1, AUTS2, KCTD16, SERPINE2, PAPOLA, SCRG1, BAZ2B,
OSBPL1A, CAB39L, MPPED2, FKBP5, ST18, FOXN3, TIMP3, TOB2, PALLD, COXFA4, FBLN2, ICA1, RIN2, ZDHHC14, BPTF, CASTOR2, MDH1, UNC79, ASIC2, PTPRK, TARBP1, EPN2, PTPRG, SYT17, ABAT,
SYN3, DHRSX, APOO, EIF4A2, DDX5, TUBA1A, HSPA4L, NHSL1, PDCD6IP, GMDS, GALR1, P4HA1, PRRC2C, RCN2, HNRNPC, ZFPM2, MTHFS, LCOR, PARD3, CPEB3, SMARCA2, PDXDC2P, HSPA1A, GNG7, KCNIP1,
TMEM163, LRRTM4, GAPDH, RPL23A, OPHN1, RBFOX1, SARAF, TMSB4X, MMD2, COL9A3, RPL6, FMNL2, C1QL1, SGIP1, RHOBTB3, CALM1, KDM4B, SMCHD1, ZEB2, KIF3C, LIMD1, ACACA, DIXDC1, SNAP25, ETV1,
MAPK10, SPRED1, BNIP3L, RPL29, INSR, TAOK3, RPL15, BEST3, LMTK1, MYO9B, MFF, APOD, MACF1, HECW1, RAD18, DPYSL3, NTNG1, ZCCHC14, DSCAML1, PDE4B, SYNE1, TMEM132C, ARID5B, DDX18, SLC24A2,
UNC80, PIP4K2A, SRSF7, SPECC1, MBP, PBX3, ZFHX4, SGCZ, NLGN1, ZHX3, MT-ND3, PCSK1N, GHR, CD82, MT1X, CTNNA2, CDH18, SEMA5A, FRMD4A, RPL14, ITPR2, CADM2, GTF2IRD1, TCF4, TSC22D1,
NFIB, ANK2, RPL10A, BEX3, TIAM2, MMP16, CRADD, CTNNA3, LRRC7, PHYKPL, MKLN1, MGST1, CPEB4, GPRC5B, HSPH1, FTH1, SOX5, DCC, HFM1, NDUFV1, SLC24A3, ANKRD10, SGMS1, MAGI2, DGKG,
KCNIP4, ADGRG1, TCF12, DNM1L, ABHD3, ASTN2, GRID2, IL1RAP, SPOCK3, SORBS1, TUT4, GRAMD1B, MSRA, DPYSL5, EPC1, RBM39, ITM2B, ATP1A1, ELAVL3, P3H2, SIK3, NCKAP5, CRLF3, SUSD4, GPATCH2,
GALNT2, ZBTB20, FAM110B, MRPS6, GPC6, CCDC14, TAF1D, N4BP2L2, UNC5C, ATRNL1, MAN2A1, PGRMC1, SRGAP1, KLF12, GPR155, ACTG1, KLF15, SLC26A3, RAP1GAP, PRP4K, COL11A1, FNBP4, PRMT2, NRXN3, ERBIN,
RASGEF1B, CDH13, TMEM108, WSB1, RNF150, FXR1, BCAN, CHST11, CACNA1E, XRCC5, PTN, DNAJB1, FUT9, DLGAP4, MAPK8, MT-CO1, FBXL7, PAK1, GRIA4, LRP1B, NTRK2, SUMF1, MEGF11, ZNF117, DOCK1,
BCL6, ABCG1, FAM13C, BCAS3, HMGB1, TNR, ATF7IP2, ZNF518A, UTP23, COL19A1, PKD1, BEX2, PER3, ERBB4, CCSER1, STK32B, ASAP1, PARD3B, EDIL3, RDX, FMNL3, MT-ND2, MT-ND1, ZNF490, CCND3,
UPP2, NRG3, CA10, TCF25, SOX4, DYNLL1, ZCCHC24, PLPPR1, FERMT1, UBB, PLAT, CDH20, SYT11, NT5E, ERC1, ACAP3, MAPT, CLVS1, TAX1BP1, LRFN5, MAP3K5, RPS15, BEX4, APOLD1, CSRNP3,
TNKS, RPS7, NFASC, TNS1, GALNT7, SEMA3E, RIMS2, SPON1, MT-ND5, LRRC1, U2SURP, CTNND2, PLCG2, GALNT13, SFPQ, MT-ND4L, CNTN3, SLC27A6, KANSL1, PLXDC2, SORBS2, CD9, NR6A1, PDZRN3, PEX5L,
GRM7, PCDH9, PPP1R9A, ACTB, DPP6, HNRNPCL2, BICD1, KCTD8, ZNF718, CACNA1G, TNK2, MTERF1, B2M, VCAN, DOCK4, ARHGEF6, SRP14, PRKCB, AGAP1, APOE, SPCS2, KCNMA1, AIG1, GPR17, MAP2K4,
MBNL1, HMGN1, TBL1XR1, PNN, HNRNPR, MPDZ, AJAP1, RANBP17, NOS1, TMBIM6, SCG5, KIAA1958, SLC1A2, PPM1B, LRRFIP2, ALCAM, ABR, UST, SERINC5, MT-CYB, PPP2R3A, DPP10, EPHB1, PLCE1, CST3,
ANKUB1, CSMD1, SLC9A9, HECTD1, ZHX2, ZNF728, FAM13A, PIGC, ALK, LIFR, PRKCA, PHYHIPL, NRXN2, SHROOM4, GAB1, GINS3, HS3ST1, ARPP21, SYN2, CD46, CACNA1A, ZNF716, NDUFAF6, ARFGEF3, SRRM2,
CAMKMT, FAM193A, MT-CO3, HSPB1, RIT2, SGCE, SCARB2, NRXN1, TENM4, YME1L1, ZFYVE16, PTGES3, KIF13A, RAB11A, IGF1R, PRKD1, APCDD1, CSPG5, SREBF2, NPAS3, LNX1, NRCAM, ASH1L, UBC, SAMD4A,
DDX24, CACNA2D1, USP54, ENOX1, PLEKHA6, KCNQ1, CERS4, PCDH7, REV3L, NKTR, ZMIZ1, FIGN, CLIP2, TTC17, ZNF595, ANO4, ITM2C, PMP2, COBL, HSPA5, ADK, RTN4, CACNA2D3, FRMD5, PEBP1,
ZMYND8, MT-ND4, CDH10, PDE4DIP, MAGI1, BCR, DGKB, BCL2L14, MON2, LIMA1, LRP6, COL27A1, RPL13, GPATCH2L, MDGA2, CTXND1, SAT1, SGK3, TIAM1, KLHL28, KIZ, RPL30, FOXN2, ARHGAP24, GSG1L,
ARHGAP35, NCAM2, ZNF248, MAP1A, CECR2, MAML2, NEDD9, TMTC2, QKI, MROH9, CHST9, GNPTAB, SPHKAP, KCNIP3, BRINP1, KIF3A, DOCK10, AFAP1, NDRG2, SHC3, FHOD3, GFAP, SORCS2, ATP8A1, CIRBP,
RASAL2, KCNAB1, NCAM1, HSP90AA4P, CASTOR3P, SASH1, UBE4B, GPNMB, KIAA1217, CLASP1, WIPF1, PCMTD2, FTL, S100B, SLC44A1, HDAC9, SLC39A11, RAB3C, SYT14, CHD9, SLC35D4, IL1RAPL1, SCG3, CDH19, KCND2,
LPGAT1, SPTBN4, HSP90AA1, SBF2, MT-CO2, SHC2, NSF, KIF1B, ARPP19, MAP2, RXRA, SEM1, SUSD1, CRYAB, RAB10, CHD2, LPP, AHI1, SAMHD1, SGCD, COL9A1, NRDC, CRISPLD2, SGK1, CHST3,
DSCAM, ABCA1, UBR5, DDAH1, PTPRZ1, ZNF207, SNRNP70, NOVA1, ANO6, SRSF11, AP3D1, FLRT2, KCNH8, PDE5A, AKT3, SLC30A10, ZER1, HDAC4, KIAA1328, PLP1, SOX13, CEP112, DST, CREM, SNTG1,
CUX2, CHORDC1, BASP1, CKB, ST6GAL2, ATXN1, GRIA2, NAALAD2, OLIG1, BEX1, PREX2, NPAS2, ADGRL3, CDKL1, NTRK3, PRUNE2, SRSF5, ZDHHC21, HSPA1B, INO80D, THBS4, ATP2B1, TCF7L1, PCNX4, PITPNC1,
PTPRT, HNRNPDL, CD63, TERF2IP, BRD4, COL9A2, P2RX7, CSGALNACT1, PDE7B, SIPA1L3, SON, PDE4D, XKR4, ADGRL1, AMZ1, ZNF90, BBS9, CXXC4, TUBB2B, GRM5, FGF14, RIC3, GOLM1, TNRC6B, EML4,
ZNF726, FGF12, XYLT1, MGLL, NCALD, ZMAT1, DIP2B, NFIA, TMEFF2, DNAJB2, HERC1, ZFHX3, ZBTB16, HNRNPCL4, EIF1, PLCL1, MT-ATP6, BACH1, CALN1, SHISA6, SPOCK1, KCNT2, PSAP, ZNF607, KCNJ3,
RNF157, CCSER2, LINGO1, EEF1A1P5, ATP2B4, ZNF704, MT2A, PDXDC1, PTPRS, NKAIN4, FUS, GRIK1, ZNF608, KAZN, PCP4, DIP2C, MSI2, DPYSL2, MAST4, SENP7, PMEPA1, CREBBP, KANSL1L, KLRD1, SMYD3,
KLHL23

Study: PMID:32681824
